EZH2 (DataSet_03_472)
Homo sapiens, KnockTF

Method: differential expression after knockdown or knockout of a transcription factor or cofactor; direction is not given

Most changed genes, in the source's order (499):
RGPD2, PRH1, TMEFF1, NSFP1, ZFP91-CNTF, STON1-GTF2A1L, PCDHA7, GAGE2A, PEDS1-UBE2V1, SPHAR, PCDHA4, CASTOR2, PCDHA5, PCDHA9, PCDHA1, PALM2AKAP2, GP1BB, CRHR1, PCDHAC1, MRPL42P5, PCDHA2, PCDHA8, PCDHA13, LY75-CD302, FAM156B,
PTPN20, FPGT-TNNI3K, TBC1D3H, LIMS3-LOC440895, TRIM39-RPP21, VEGFD, PRR5-ARHGAP8, UGT1A8, UGT1A10, UGT1A9, UGT1A4, UGT1A5, UGT1A7, UGT1A1, UGT1A3, H2AC7, WASHC2A, LOC541473, FAM27C, ABHD14A-ACY1, KCNJ18, CDRT4, STIMATE-MUSTN1, NT5C1B-RDH14, CFC1,
CTAGE4, HNRNPCL1, H2AB2, DENND10, GAGE5, GOLGA6L9, GAGE12I, GAGE12D, TBC1D3C, PRR4, GAGE12C, TSPY3, EIF3CL, PGBD3, DMC1, MIR3652, TNXB, CYP21A2, RPPH1, PTTG3P, RMRP, H4C16, CCDC144A, GLB1L3, CCDC60,
ST8SIA4, GVINP1, ABCB5, CYP4F2, ATP5MF-PTCD1, GLT8D2, CXCR2, HCLS1, CTAG1A, SCARNA9, FLG, TBC1D3P2, CYP4B1, ACSBG2, FER1L6, NBL1, GCOM1, LOC595101, KRTAP5-9, TICAM2, LOC401242, ANKRD20A4P, POU5F1P3, MT1DP, TMEM108,
TLE4, LIMS2, SLC25A41, PTN, BARX1, SPATA4, APOE, S100A2, OR13J1, CMTM2, CST2, CDKL5, SLC30A10, CNTF, ROPN1L, ARGFXP2, TRIM48, IGFALS, C1QTNF2, ZNF311, KCNJ9, SLC6A3, B3GNT5, PLEKHG4B, JMJD7-PLA2G4B,
ZNF483, FAM157B, PCDHGA11, SLC7A5P2, PLCXD2, HAO2, GAGE2E, DDX11L9, PKD1L2, STAB1, LPA, ZBTB7C, ZNF750, IGSF10, LOC153684, UPB1, TRIM17, NECAB2, TCEAL7, CTAG1B, TNNC2, N4BP2L1, MEIG1, RAB33A, LOC441454,
IL17D, FOXJ1, MX2, SALL4, ZBED6, VCY1B, SLC22A11, PHGR1, H1-4, ZBTB37, NLRC4, C1QTNF9, HACD1, SCIN, SLC26A3, SMARCA1, ADAMTS20, MYO18A, MACF1, LMO2, CCDC144BP, STMN4, PYGM, FLJ12825, RIN1,
C19orf33, GPR35, TM4SF19, C6orf163, CT62, SLC34A1, NTN3, TLX2, AIFM3, ATP12A, ZNF676, MAGEA11, KIF6, PDE4B, DLGAP2, JPH4, DISP3, UNC80, PLXDC1, SEC14L5, DNAH3, TMPPE, TGFB2, ADRA1A, SPON1,
BCL2L15, TMEM151B, APLF, DLGAP3, CFAP58, PKLR, OTUD7A, DNAJA4, NKAIN1, GPA33, PLA2G4C, IP6K3, AKR1D1, RXFP3, CAV1, F2, SFRP2, VSTM2L, DDX25, CFP, LYPD6B, HPCA, THEM5, NRADDP, UPK2,
LY6G5C, SLC22A20P, TMEM216, IFI27, GAGE7, NLRP9, SPATC1, DOK7, FAM66E, F8A3, WDR88, CDX2, WTIP, ESAM, FAM138C, ANKRD36BP1, TP53TG3B, ZC3HAV1L, SLCO3A1, KLHL32, CKMT2, RNF152, CYP1A1, DEUP1, KIF4B,
SERPINA1, CRABP2, PPAN-P2RY11, RBM14-RBM4, CYRIA, CORIN, SSX2B, LENEP, LOC644172, FAM106A, ANKRD31, CCDC74B, PTPRH, ABCA4, PEAR1, GDNF, LMOD1, PLA2G3, FUT7, ASPRV1, FOSL1, RRAD, SCN1B, USP50, TSPAN8,
FBXW10, ADGRF3, REL, TMED8, SFT2D2, GUCY1A2, CORT, GOLGA8G, ARX, KLRK1, HRNR, H2AC16, LINC02901, INSL5, RPS15AP10, C1orf162, KLRC4, CAPSL, CLDN20, HSD17B2, LIPM, IZUMO1, IL24, SLC7A10, ZNF843,
ZNF732, SLC9A3, ZNF876P, NEK10, SLC35F3, SLC13A4, ANGPTL3, SLC4A9, IGSF11, DENND2A, SLC44A5, C5, CACNB4, PLCL1, ACVR1C, SPDYE1, SSX2, SP140, SERPINH1, DDI2, UBXN7, UGT1A6, PEBP4, ZNF573, PPM1L,
EPGN, ZSCAN23, RBM20, SLC16A4, RASSF6, IL31RA, CSRNP3, CDYL2, TNNT1, SV2A, CMKLR2, TSIX, ADGRG2, LAMB4, PRX, ZNF423, PCDH7, GPR173, AXL, MUC4, SPATA31G1, SCG3, SYN1, CREG2, MOBP,
PPP3R2, TBX2, CAVIN4, AMIGO2, TMEM151A, KCNK13, NBPF4, TLX1, LINC02897, KLHL11, GPR62, ENTPD8, SLC5A11, SPI1, APOA5, TGFB1I1, KRT20, HOXA2, COX6B2, PANX3, S1PR4, GPR84, ADH1A, ETV2, SIX6,
RPRM, RGS17, IL12A, GPBAR1, FOXB2, UPK1A, CD160, FAM163B, FNDC11, TCEAL2, RAB41, IL27, CLDND2, OR1J1, RBP4, TYRO3P, IQCF1, C3orf70, PLAC8L1, KISS1, OOEP, LOC284009, HIGD1B, PSPN, SNORC,
LNPEP, PCBP3, PPDPFL, TAF1L, XAGE1B, RIMBP3C, OR2A7, ENTPD3, NBEAL1, ALOX15B, AFAP1L1, EXOC6B, ZFAT-AS1, FAM157A, ZNF878, ALOX12, PCDHGB3, MATN3, AQP6, AGBL3, PNMA2, RFPL1S, ABCC2, HEPHL1, TMTC1,
DNM3, MFNG, PPP4R4, GAGE12B, SULT1A2, STON1, TCP10L, PTPN7, LILRB3, BEST3, TEX56P, ZNF121, GAGE8, RC3H2, SBSN, GBA3, H2BC26, AKR7A2P1, EBLN2, SLC22A4, CX3CR1, HELB, DOK6, TCP11L2, MOV10L1,
FOS, PCDHGA5, RUMY4, RAD54L2, GAS2L3, NIPAL1, BEX1, EGFR, BNIP5, EPSTI1, ANKK1, SH2D3A, POPDC2, INHA, SNCB, TREX2, UCN, HMBOX1, ICAM4, APOL4, MFAP4, XKR6, CD8A, IKZF2, AKR1C2,
AHSG, ACADL, P2RX7, LOC649330, OSGIN1, SYN2, IL32, RNF150, LINC03124, ADD2, PRKAR2A, STEAP4, ZNF736, EFHD1, TRAF3IP3, HFE, TMED10P1, OPN3, TNFRSF18, PAK3, EOMES, SRL, UNC5CL, SLCO1B3
